not applicable_asthma_GSE43696_369_mouse_bronchial epithelial cell
Mus musculus (genes given as human orthologs), Harmonizome dataset GEO Signatures of Differentially Expressed Genes for Gene Perturbations

Study: GSE43696
Link: http://www.ncbi.nlm.nih.gov/geo/query/acc.cgi?acc=GSE43696
Set type: gene perturbation
Association: gene-gene associations by differential expression of gene A following perturbation of gene B
Measurement: gene expression by microarray

Increased expression (228):
ACAD8, ACAD9, ADGRG4, ADORA3, AIM2, AKR1B10, ALAS1, AMIGO1, AP1G2, APOA5, ARHGEF4, ARMC12, ASIC5, ATP2B1, ATRNL1, AZGP1, BAGE, BMP7, BTNL2, CA12, CAV1, CCK, CCND2, CDCP1, CDH15,
CDH3, CDK13, CDR1, CEACAM5, CELF2, CENPA, CGREF1, CHAD, CHAMP1, CHST1, CKLF-CMTM1, CLC, CLCA1, CLCN3, CLDN18, CLEC4E, CLMP, CNIH4, COG2, COL8A1, CPA3, CST1, CTHRC1, CXCL13, CXCL14,
CYYR1, DCTN4, DDIT4, DDX4, DEFA3, DEFA4, DGKH, DGKQ, DKK1, DNAAF6, DNASE2, DSG1, EDIL3, ELFN2, ELMOD1, ELP6, ESD, F5, FABP2, FAM182A, FBP2, FBXO36, FGD2, FKBP10, FKBP15,
FKBP5, FOXD1, FRMPD4, FXR2, GDNF, GGACT, GGCT, GJA4, GNMT, GOLGA2, GPN3, GRK5, HCAR2, HIVEP2, HLA-DRB6, HSD11B2, IL1R2, IL20RB, IRS4, ITCH, ITFG1, KIAA1586, KLF9, KRT1, KRT5,
KRT6A, KRT6C, KRT83, LINC00482, LOC100130278, LOC101928837, LOC441455, MAEA, MAP1LC3A, MCAM, MPHOSPH10, MPZ, MS4A2, MYLK, NDUFAF1, NNMT, NUP98, OCIAD1, OR5V1, PAIP2, PAIP2B, PAK5, PAMR1, PCAT4, PCDH12,
PCDHB16, PCYT2, PEBP1, PGRMC1, PHACTR3, PIGU, PKP4, PLEKHH2, PNMT, POLR3G, POSTN, PPP1R12C, PPP1R8, PRAMEF1, PRB1, PRB2, PROCA1, PROK2, PRR4, PSCA, PSMD10, PSMD8, PXDN, PXN, RAB8B,
RAB9B, RAP2C-AS1, RASL11A, RASL12, RBFA, RCL1, RERG, RHOG, RLF, RNASE2, RPP38, RPS27L, RPTOR, RSPH10B, RTN4IP1, RXFP1, S100A12, SCGB1D1, SCGB1D2, SEC61B, SEPTIN7, SERINC1, SERPINA3, SFMBT2, SFSWAP,
SHC4, SLAIN2, SLC22A16, SLC25A1, SLC32A1, SLCO1B3, SLITRK6, SMG7-AS1, SMYD4, SNTG2, SNX21, SNX31, SPINK1, SPTB, ST13, ST8SIA5, SUMF1, SYCP2, SYT14P1, SYT8, TBC1D12, TCN1, TDG, TEKT4P2, TFAP2B,
TFCP2L1, TFF1, TGFB2, THBS1, TM2D3, TMEM204, TPO, TPRG1, TPRG1-AS1, TPRXL, TRH, TRIM50, TRIM72, TRPV3, TSC22D3, TULP4, TUSC3, UPK2, USP24, USP39, VGLL4, VRK1, WDR82, WNT16, ZBTB16,
ZNF629, ZPR1P1, ZSCAN1

Decreased expression (249):
CCDC68, TOX, LTF, LRP2, SPMAP2, MAPRE1, RNF20, LKAAEAR1, PRLHR, RPS4Y2, OR8G1, UTP18, ACHE, SYT13, LOC648987, DYM, FHOD3, CCDC169, SV2B, TGM7, WNK4, SCARNA17, MGA, OR51E1, CILP,
MS4A14, FOXN2, DIS3, TP53BP1, BBS9, HAUS8, DPP4, INHBC, UBASH3A, DNTT, LYPD2, NAE1, HNF1A-AS1, THSD7A, STEAP4, PLD2, COLEC12, ACTR3, NHP2, XCL1, PRSS8, TLR10, LINC00261, AOC3, GPRIN3,
ACO1, DOK6, PRKAG2, UNC79, PCDH17, ADARB2-AS1, APOC2, ZNF683, TNIP3, WIF1, MSR1, DGKE, WASIR2, GALNT2, ATP13A4, ABCG2, SCG5, RBM39, ANO4, CRABP2, PAOX, KLRC2, HOXB5, DPPA5, DNASE1L3,
ATP8A2, ZNF225, PTPN22, TAF10, GNA15, SYT1, JMJD7-PLA2G4B, PTGES, ITLN1, PLAC4, DDC, FPR3, MARCO, CISD3, EFL1, TBL2, KCNA4, LOC153811, NOX1, KIF5C, CD1A, ZFP36L2, DUSP5, DACH1, RAB3C,
LRRC63, MON1B, HINT2, PRSS50, KIN, LOC645513, EIF4A3, XCL2, GPR156, PPID, ITGBL1, DNAJC5B, GSTT1, MRGPRX1, CYP2A13, SQOR, OLR1, KBTBD6, CDH18, CENPS, LOC100505592, SIAH3, CSH1, YTHDF2, B3GAT1,
UBE2U, CSTF2, SF3B5, IGHG4, SYT4, APOC1, ANXA13, ZNF582, DBT, RBMY2FP, CCN1, LGALS2, NEU4, DMGDH, C8B, ADH1C, ZNF593, ADCYAP1, TECRL, ORAI2, TPM3P9, SHISA2, FCER1A, PMS2P1, AOC4P,
PLAAT2, FCHSD1, NEB, PUM1, PART1, ADTRP, BCS1L, PAX8-AS1, SERPINB10, CHL1-AS1, ALG8, TMEM178A, ATP7A, LTB, BEAN1, TMIGD2, SST, SPOCD1, TMEM74B, TMEM45A, ZNF711, CD1C, ZNF577, LOC100506699, MOAP1,
SLC44A5, NALF1, ASCL1, SERPINE2, RPP21, NAV3, L1TD1, IFI44L, WDR11, CCR6, MAPKAPK2, FEZF2, SH3PXD2B, RPS4Y1, NPPB, DDX3Y, ALDH18A1, RFC5, HCRT, ALOXE3, NOL4, SLC35F4, SLC26A4, CNTD1, TMEM209,
GABARAP, CLN3, RNF182, DLGAP2, TDP1, MUC13, CD1E, KCNA1, TLL1, PRXL2B, HP, ATAD1, GTPBP3, SETX, NOXO1, ZNF18, PLA2G3, RYR3, HYI, SMARCD1, DNAJC11, SUCNR1, SGSM3, PCSK9, SLAMF7,
NUP210P1, NAT8B, SPATA3, PLEKHM2, SNORD114-3, MMAA, CCL15, AARD, LILRB1, DOCK10, INO80C, EMC1, GRIN3B, PRKCZ, SCGN, VPS29, JAG1, SEMA3E, LOC100132287, TNFRSF17, BBS4, PABPC4, CD207, MELTF
